Organism: Homo sapiens
Source: Enrichr library LINCS L1000 Chem Pert
Set type: genes differentially expressed after treatment with a drug or compound
Resource: https://clue.io/

Up-regulated or higher (54):
ADA, ADGRE5, ANKRD2, ASGR2, ATF4, BIRC2, BRCA2, C2orf72, CA14, CACNG5, CACTIN, CALM2, CALU, CAPN1, CAPN10, CASKIN2, CBLL1, CCNA2, CGREF1, CLEC4A, COMMD4, COPS8, CRYZ, CUL4B, DENR,
DIAPH1, DNAH6, DUSP22, DYNC1LI2, EBP, EDA, EGFR, EI24, EIF4G3, GNAI2, GPER1, GTF2H3, GYS1, HIGD1B, HTRA2, IDUA, KIAA0753, MLEC, MRPL12, PDLIM2, PKP3, PROS1, RAP1GAP, SPACA9, SPAG7,
TP53, ULK2, VAV3, ZSCAN32

Down-regulated or lower (71):
- ABHD2 (abhydrolase domain containing 2, acylglycerol lipase)
- ACSBG1 (acyl-CoA synthetase bubblegum family member 1)
- AGFG2 (ArfGAP with FG repeats 2)
- AIP (AHR interacting HSP90 co-chaperone)
- AKR1B1 (aldo-keto reductase family 1 member B)
- ALOX12 (arachidonate 12-lipoxygenase, 12S type)
- ALX3 (ALX homeobox 3)
- ANKHD1 (ankyrin repeat and KH domain containing 1)
- ANKLE2 (ankyrin repeat and LEM domain containing 2)
- ARF1 (ARF GTPase 1)
- ARSJ (arylsulfatase family member J)
- AURKA (aurora kinase A)
- BAHCC1 (BAH domain and coiled-coil containing 1)
- BDH2 (3-hydroxybutyrate dehydrogenase 2)
- BPI (bactericidal permeability increasing protein)
- C14orf93 (chromosome 14 open reading frame 93)
- CASKIN2 (CASK interacting protein 2)
- CCDC30 (coiled-coil domain containing 30)
- CCL18 (C-C motif chemokine ligand 18)
- CLPTM1 (CLPTM1 regulator of GABA type A receptor forward trafficking)
- COBLL1 (cordon-bleu WH2 repeat protein like 1)
- CRYZL1 (crystallin zeta like 1)
- CSRNP2 (cysteine and serine rich nuclear protein 2)
- CSRP2 (cysteine and glycine rich protein 2)
- DDX6 (DEAD-box helicase 6)
- DEPDC5 (DEP domain containing 5, GATOR1 subcomplex subunit)
- DICER1 (dicer 1, ribonuclease III)
- DLEC1 (DLEC1 cilia and flagella associated protein)
- DPP6 (dipeptidyl peptidase like 6)
- DRAM1 (DNA damage regulated autophagy modulator 1)
- DRC4 (dynein regulatory complex subunit 4)
- DSCC1 (DNA replication and sister chromatid cohesion 1)
- DTNA (dystrobrevin alpha)
- EDA (ectodysplasin A)
- EED (embryonic ectoderm development)
- ELSPBP1 (epididymal sperm binding protein 1)
- FAM149B1 (family with sequence similarity 149 member B1)
- FKBP4 (FKBP prolyl isomerase 4)
- FNBP1 (formin binding protein 1)
- FOLH1 (folate hydrolase 1)
- FPGT (fucose-1-phosphate guanylyltransferase)
- FTCD (formimidoyltransferase cyclodeaminase)
- GABRE (gamma-aminobutyric acid type A receptor subunit epsilon)
- GABRQ (gamma-aminobutyric acid type A receptor subunit theta)
- GAD1 (glutamate decarboxylase 1)
- GFRA2 (GDNF family receptor alpha 2)
- GIP (gastric inhibitory polypeptide)
- GRIA3 (glutamate ionotropic receptor AMPA type subunit 3)
- GRM2 (glutamate metabotropic receptor 2)
- HAVCR1 (hepatitis A virus cellular receptor 1)
- HLA-DMA (major histocompatibility complex, class II, DM alpha)
- HLA-DRA (major histocompatibility complex, class II, DR alpha)
- HS3ST1 (heparan sulfate-glucosamine 3-sulfotransferase 1)
- IL16 (interleukin 16)
- ITGB4 (integrin subunit beta 4)
- LINC01565 (long independently transcribed non-coding RNA 1565)
- LPGAT1 (lysophosphatidylglycerol acyltransferase 1)
- NOS3 (nitric oxide synthase 3)
- NPC1 (NPC intracellular cholesterol transporter 1)
- NRAS (NRAS proto-oncogene, GTPase)
- PARM1 (prostate androgen-regulated mucin-like protein 1)
- PRPF18 (pre-mRNA processing factor 18)
- RGS10 (regulator of G protein signaling 10)
- RIGI (RNA sensor RIG-I)
- RXYLT1 (ribitol xylosyltransferase 1)
- SESN1 (sestrin 1)
- SH3BP5 (SH3 domain binding protein 5)
- TCERG1 (transcription elongation regulator 1)
- TMEM242 (transmembrane protein 242)
- TNIP1 (TNFAIP3 interacting protein 1)
- TRIB1 (tribbles pseudokinase 1)

Gene list: CPC006 HT29 6H-wortmannin-10.0
